CCND2
Homo sapiens, Harmonizome dataset CM4AI KOLF21J CRISPRi Gene Perturbation Atlas

cyclin D2. The protein encoded by this gene belongs to the highly conserved cyclin family, whose members are characterized by a dramatic periodicity in protein abundance through the cell cycle. Cyclins function as regulators of CDK kinases. Different cyclins exhibit distinct expression and degradation patterns which contribute to the temporal coordination of each mitotic event. This cyclin forms a complex with CDK4 or CDK6 and functions as a regulatory subunit of the complex, whose activity is required for cell cycle G1/S transition. This protein has been shown to interact with and be involved in the phosphorylation of tumor suppressor protein Rb. Knockout studies of the homologous gene in mouse suggest the essential roles of this gene in ovarian granulosa and germ cell proliferation. High level expression of this gene was observed in ovarian and testicular tumors. Mutations in this gene are associated with megalencephaly-polymicrogyria-polydactyly-hydrocephalus syndrome 3 (MPPH3). [provided by RefSeq, Sep 2014] (NCBI Entrez Gene Database, 894)

Set type: gene perturbation
Association: gene-gene perturbation associations by differential expression of gene A following perturbation of gene B
Measurement: gene expression by RNA-seq

Increased expression (190):
RANBP3L, MAPK11, CLDN14, MYH4, SRGN, CLDN34, SUN3, SLA2, PRSS51, PLEKHG7, FXYD3, ARHGAP30, RORC, SMIM45, ERFE, FOXA2, GSTM5, IL5RA, FFAR4, RASSF10, CABP4, NCF1, CNTNAP4, TRIM17, MGAM2,
PCDHA2, SCGB2B2, SOX18, GFAP, KIAA2012, CD69, OCSTAMP, TCP11, AVP, CLEC14A, CPLX4, GRP, LRRC10B, ACP3, SIGLEC5, OPRL1, GRIA2, SLC23A3, FAM221B, BIRC3, CXCL2, TLK2, OVCH1, CD1C, METTL4,
BMPR2, CLEC6A, DYNLRB2, GPR37L1, XKRX, MUSTN1, PLG, ETFRF1, ESS2, ANGPTL8, PLAAT4, DUSP29, CIMIP3, IGBP1C, SPATA31H1, OR2D3, FAM131C, PGA5, SERPINA11, DUXB, COLEC11, SLC6A1, LAX1, USH1G, FAM153A,
ISM2, E2F3, LIPF, RAB41, PCDHA3, RRAGA, PCDHB10, VIT, RNMT, OR9H1, ZNF623, ALAS2, DHH, DYTN, KLK11, ZFP92, OR8H1, MAGEB17, DMTN, DMBT1, ZNF843, POU3F2, PAQR3, DMRTA2, CHI3L1,
VWA3B, DCAF12L2, BPIFB1, KLHL41, TAS2R50, CDHR5, MAPKBP1, ARR3, SLC32A1, C11orf91, C11orf16, OPRK1, MAB21L1, GAGE10, TRIM55, MST1, PTPN22, WFDC10A, SLC38A3, CD38, SMPD3, TMEM184A, DRC1, SMCO3, RNASE1,
CCDC87, TECTA, MB, CLCF1, TMEM132C, GAD2, WHAMM, CTSS, PNMA5, SPNS3, TGM6, PDCD1LG2, PADI3, TAS2R42, TCN1, GCM2, GPR17, ICAM4, KCNV1, IL10RA, RSPO2, PRPH2, FERRY3, CARM1, CNTFR,
PRKACA, TMEM217, CNFN, RLBP1, UBQLN1, RAD9A, BMP2K, CDKL1, PDE5A, EIF4G3, ZNF816, ART5, VWDE, MRAP2, RAD54L, EXOC5, NOLC1, DRC2, PES1, ATG13, MYO5A, ADGRL2, EIF4G2, SERP1, FADD,
HAS2, ZDHHC3, SERTAD2, CARS1, KIAA0753, H2AC11, ADAMTS7, PWWP2B, FBXL5, ANKRD28, NSF, IWS1, PPARGC1A, IQCH, VILL

Decreased expression (105):
SCUBE3 MSR1 NBEAL1 RXRB NFIC TESK1 ARHGEF25 ITIH4 CD7 TRMT1L CRYM FAM86B1 CCND2 CCDC125 ILRUN MYLK3 FANK1 FABP5 TMIE RNF39 CHRNB2 MID2 PLCZ1 TMOD4 NPPC
PANO1 LEP CYSRT1 NOXRED1 BFSP2 GPR183 TRPV3 TLE6 SCRG1 ZNF98 ARHGDIG TMEM196 HRH1 PDE6A TBX10 SLC4A9 CCNB3 SHCBP1L KCNRG RBP4 TMEM52B RIPPLY2 SHOX TRHR CDCA5
CFAP47 COL11A2 DCDC2B EBF2 C2CD4D CDH10 SYNM ETNPPL PLGLB1 PPIC ADGRL4 LRRN4 NLRP3 CDC26 ANKRD7 ZBED5 FAM177B FAIM2 CSDC2 OR4D1 ACSBG2 SP100 DSC2 NBPF12 GCFC2
CFAP20 BCL7C SLC16A4 ZNF225 ITGAE KIF18B ZW10 ANXA5 RCBTB1 ZNF250 TBL2 CCDC32 SLC5A5 SMTNL2 DHRS7B CR1 PCDH9 TNFRSF10B TEDC1 KCTD11 FITM2 SYNDIG1 TMEM102 LZTS2 HACL2
NPHP1 ADARB1 PXDNL UBE2M PDE4DIP
